Organism: Homo sapiens
Source: Enrichr library L1000 Kinase and GPCR Perturbations
Set type: genes differentially expressed after knockdown, knockout, mutation or overexpression of the named gene
Resource: https://clue.io/

Up-regulated or higher (300):
ALX4, CADPS, KCNA10, PDP1, IRF4, SSH3, ZNF7, KRT8, ST8SIA3, ZNF214, SGF29, EPO, GUCY1A2, SLC6A15, RAB3GAP2, C5AR2, CLCNKB, RGR, SMC1A, CHRNA4, VAMP1, SDHD, SERGEF, LRIT1, IL25,
NR2E3, CAPN2, SATB1, SRY, TRMT9B, OSBPL1A, NARF, KIAA0408, SLAMF7, KIAA0930, MYL3, IRF6, CSNK2A2, ZNF204P, ELAVL4, DRC4, FSCN2, RAB6A, ASB4, PRAMEF12, CDH20, MGC4859, HCRTR1, LINC00588, MED25,
ATP11B, CACNB3, PNPLA4, NOL8, HCN4, CUL7, SLC5A5, KIAA0319, VPS33B, SLC68A1, TRIM29, PDC, TOP3B, TRAF3IP3, VANGL1, ZNF440, AVPR1A, DIAPH2-AS1, NTN1, CYBC1, GHRHR, RBM41, ANKRD1, CBY1, SLC29A1,
ROCK1, CHRM4, TCP10L, ATG10, RERGL, MC3R, FRMPD4, ADAM3A, TAS2R14, CACNB2, WNT8B, CD44, FBXW10B, SLC35F5, GRIK1, TAF1B, NPBWR2, GTF2A1, FSHR, GALNT8, ITPKC, IGH, MT3, PHAF1, PMS2P4,
GRM2, PI4K2A, ZNF33B, MAPK8IP2, DENND6B, ZNF22, YJU2, OCRL, CHAT, ASB1, MRNIP, PER1, SNCB, EEF1AKMT2, CLDN3, DGCR8, KIF25-AS1, H4C6, SPOCK3, HIKESHI, ZNF407, GSC2, HCRTR2, NDRG4, CNGA3,
POU1F1, MMP8, INVS, MYB, IQSEC2, NR1H2, CCAR2, KIR3DX1, PLCH1, PLA2R1, MOGAT2, OTOF, SLC37A4, SMG7-AS1, OCM2, H3C1, KCNH6, MINDY2, TTC22, OLA1, NR2F6, PPARA, PRLR, EXOSC1, PRX,
GSN-AS1, SRPK2, OR7A17, ZPR1P1, APOBR, DPT, SLC20A2, MIS18BP1, ZMAT4, ICOSLG, HMBOX1, ITGB1, REEP2, GRAP2, CAPN10, H4C13, GTF2F1, KATNIP, LINC01558, ADARB1, HECW1, HTR7, LOC100170939, RPE65, CHRNB4,
P2RY6, PIAS1, CACNA2D1, WRNIP1, COL4A1, PLCB1, CTLA4, ELOA2, ZNF107, CD24, ACTL7B, JPH3, LILRP2, CDH13, ITGB1BP2, KDELR3, SLC5A7, DHCR7, EEA1, N4BP2L2-IT2, ZBTB39, MIP, CLOCK, CDX4, SLC25A42,
MYH4, OR7E87P, PDE6G, FLT4, SLC25A21, TDRD1, ACSL6, PPY, MAP4K3, POU6F2, MUSK, HGS, TEX13B, GNG3, ANP32CP, ST6GALNAC2, TBX10, WASF2, DKFZP434C153, SNAPC4, PIK3C3, PRPH2, AP3B2, GNRH2, SIDT1,
PRMT2, ITFG2, PPP4R2, LINC01711, PTH2R, IFNAR2, LINC00574, MGAT4C, C8G, NOL4, GFM1, HLA-DOA, PACS1, PTPRB, CATR1, FBXO5, HSPB1, ZNF219, CTAG2, GLI2, TH, HES2, PAMR1, PKD1L1-AS1, AMELY,
CNTN2, IFNA5, GLS2, PELP1, TNP2, ZBED4, TBC1D30, FUBP3, PEX6, RSU1, AP5M1, THPO, STEEP1, MYCNOS, ADRA1B, TUB, CABP2, FXR1, LOC389906, ANKRD34C, ZNF355P, GPR85, KDR, TAF7L, IDI2-AS1,
BPNT1, RAB35, ZNF16, ALK, ATXN3L, LOC79999, HOXD1, KIAA1654, DIPK2B, DBP, KCNH1, OR3A2, CHRNA10, PURG, MAGEB1, NFKBIE, ZXDB, NR5A1, TBR1, PRPF40A, VN1R1, CEND1, PKD2L2, MAPKAPK3, FCAR

Down-regulated or lower (300):
AAR2, ABAT, ABCB8, ACACA, ACAD8, ACHE, ADGRE5, ADPRH, ALG12, ALKBH1, ALKBH4, AMIGO2, AMZ2, ANGEL1, ANKRD26, AOAH, AP4S1, APEX1, ARHGEF5, ARMH3, ASPH, ASPSCR1, ATP5F1E, ATP5MG, ATR,
ATRAID, AVL9, AVPR1B, BARD1, BAZ2B, BCKDK, BLZF1, BORCS6, BRF2, BTF3, C11orf68, C1orf50, C2orf42, CAMK1, CARD10, CBLB, CCDC86, CCDC9, CD9, CDC25B, CDK20, CEP85, CFAP70, CHAD, CLASP2,
CLBA1, CLTC, CNKSR1, CNPY4, COG4, COTL1, CPNE7, CR1, CTSL, DBI, DDX5, DECR2, DGUOK, DIAPH3, DOK4, DPY19L2P2, DPYSL2, DPYSL4, DUSP6, ECI1, EEF1A1, EEF1G, EFNA5, EHBP1, EIF4G2,
ELK1, ELP4, EMC8, ENOPH1, EOLA2, ERCC6L, FABP2, FBXO38, FCN2, FGF17, FICD, FKTN, FOXM1, FPGS, GATB, GBF1, GDF15, GDF2, GIN1, GLI1, GLRB, GLRX3, GMEB1, GNA12, GNAS,
GPAA1, GPATCH3, GPC5, GPD2, GPKOW, GPR50, GRK6, GRTP1, GTF2B, HGF, HIC1, HIF1AN, HIGD1A, HLA-A, HLA-DMA, HOXB7, HOXC13, HRH1, HSP90AA1, ICAM1, IFIT5, IPCEF1, KCNA2, KCNC2, KCTD17,
KDM1A, KDM5D, KIFC3, KLKB1, KPNA2, KRR1, KRT81, LAP3, LCAT, LDLR, LGALS4, LINC02249, LOC730227, LOXL2, LPAR2, LRRC20, LRRC31, LSM1, LTN1, MACROH2A2, MAFF, MAGEA1, MAPKAP1, MATCAP2, MEIS2,
MID1, MIR600HG, MLF2, MOSPD2, MRPS34, MTO1, MVB12B, MYF5, MYOG, MYOZ3, NAGPA, NAP1L4, NECAB3, NFATC1, NIN, NIPBL, NOC4L, NT5DC2, NT5E, NUBP2, NUCLEOLIN, OGFOD1, OPRK1, OTUD3, PAICS,
PALB2, PAPSS2, PARD3, PARP4, PCNX2, PDCD1, PDCD11, PDE3A, PDLIM1, PGM1, PGPEP1, PGRMC1, PI4KB, PIK3CB, PIN1P1, PLA2G10, PLEKHA1, POLDIP2, POLR2L, POMGNT1, PPIB, PPIEL, PPP1R7, PPP6R3, PRELID3A,
PRKCSH, PRKD1, PRSS23, PSMA5, PSMB5, PSMB6, PSMD9, PTPA, R3HDM4, RAB1B, RAB29, RASA1, RBM19, RBMX2, RBPJL, RCE1, RLIG1, RMND5A, RPL23A, RPL41, RPL6, RPS18, RPS24, S100A3, SAMD4A,
SCCPDH, SDAD1, SEC61B, SEMA3A, SERPINB6, SETD1A, SF3B3, SGSH, SLC25A1, SLC35B1, SLC3A1, SMAD6, SMPDL3B, SMURF2, SND1, SNRPA, SNX17, SP140L, SREK1, ST8SIA5, STAG2, STK25, STOML2, STRA6, SYDE1,
TARBP2, TBL2, TCF15, TFE3, THOP1, TK2, TLR6, TLR8, TM9SF3, TMEM134, TMEM185B, TMOD3, TMPO, TNFRSF10B, TNFSF13, TNFSF18, TNPO2, TNPO3, TOM1, TRBC2, TRIM3, TRMT61B, TSC22D2, TSC22D4, TSPAN12,
TTF1, TYRO3, U2AF2, UBL4A, UCHL3, UQCR11, URM1, UTP20, VPS9D1, WDCP, WDR13, XPO4, XPO6, XYLT2, ZBP1, ZEB2, ZNF148, ZNF236, ZNF280A, ZNF324, ZNF334, ZNF358, ZNF385D, ZSCAN12, ZWINT

Set: OR5W2 knockdown 96h A549
